Organism: Mus musculus
Source: Enrichr library RNA-Seq Disease Gene and Drug Signatures from GEO
Set type: genes differentially expressed between conditions of a GEO RNA-seq study
Resource: http://www.ncbi.nlm.nih.gov/geo/

Up-regulated or higher (709):
Eif4g3 Tubb3 Dusp6 Cadm3 Ubb Ncam2 Tra2b Sptbn2 Satb2 Hnrnpa2b1 Taok1 Smarca4 Mprip Cep170 Aars1 Zswim6 Reln Sptan1 Bsg Brsk1 Grin2b Rtn4 Pclo Cpeb2 Map2
Syn1 Eif3a Gucy1b1 Atp6v0a1 Spty2d1 Bmpr2 Ppp1cb Oga Gsk3b Lsamp Hnrnpul2 Mapk8ip3 Apoe Eif4g2 Hspa4 Prkar1a Tenm1 Hnrnpk Dlgap1 Kmt2e Fos Cpe Skil Gm28439 Cyria
Plk2 Fscn1 Ywhab Agap2 Nedd4 Map4 Arhgap20 Sik1 H3f3b Lrrc4b Kif1b Snrnp200 Matr3 Dclk1 Tmsb10 Arhgef7 Ppp1r15b Mcf2l Ckap5 Eps15 Ptn Clip3 Cdkn1b Pkm Cpeb4
Psd3 Stxbp1 Camsap2 Adgrl1 Cntn1 Tubb5 Srgap3 Rc3h1 Frmd4a Ap2m1 Zfand5 Basp1 Ro60 Idi1 Jun Fat3 Dtx1 Peg3 Pgap1 Actb Tmod2 Tpr Akap9 Atp2a2 Kif26b
mt-Nd4 Tenm3 Slc2a3 Hnrnpu Atp6-ps Tcf25 Noct Mcl1 Afdn Usp22 Gap43 Ywhaq Macf1 Actg1 Usp24 Sgip1 Ipo5 Casp3 Kalrn Acot7 Taf1 Tro Robo2 Myh10 Mycbp2
Vcp Cadps Syncrip Dcx Rabgap1l Csnk1a1 Ubr5 Egr1 Sez6l2 Gnai1 mt-Nd1 Tuba1a Ncam1 G3bp2 Nfib Fem1b Jmjd1c Fut9 Prrc2c Selenow mt-Atp6 Nrxn2 Calm1 Arc B3galt2
Smg1 Gm10163 Celsr2 Camsap1 Cwc25 Nr4a2 Kif21b Actr2 Eif4a2 Btg2 Gm28661 Irs2 Prkar2b Zyg11b Vsnl1 Ifrd1 Sptbn1 Astn1 Eif4g1 Ttyh3 Ube2ql1 Marcks Unc13a Ddx6 Mest
Atp1b1 Lin7c Slc6a17 Mtcl3 Nefl Rbm3 Zcchc18 Clcn3 Itsn1 Flna Aff4 Dnajc5 Idh1 Arnt2 Smarca2 Hmgcs1 Mapre1 Neurod6 Phf14 Zeb2 Ppm1e Ubc Celf4 Rps2 Pgm2l1
Lrp1 Pcdh9 Sox11 Erc2 Map4k4 Celf2 Spag9 Eef2 Tmem132a Ap2a2 Cul3 Lmtk2 Rufy3 Oxct1 Epha5 Bhlhe22 Rrp1 Aplp2 Rims1 Fosb Gdap1 Egr2 Wdr7 Sybu mt-Co3
Tpm3 Map1b Tubb4a Pcdh10 Ywhah Nisch Pcdh7 Acsl4 Rock2 Bzw1 Neo1 Pja1 Gdi1 Nrcam Rpl19 Nono Purb Gabrb3 Tubb2a Hcfc1 Dip2c Hnrnpa1 Plxna1 Stmn4 Ndrg4
Ulk2 Kifap3 Slc38a6 Ncan Erf mt-Cytb Tnks2 Nnat Nav1 Stard4 Clasp1 Map1a Myef2 Hmgcr Ywhaz Top2b Sfpq Ptprs Dnmt3a Insig1 Mast2 Dchs1 Dpysl3 Crmp1 Fry
Mdh1 Gpi1 Smpd3 Pten Fosl2 Ncdn Acly Abr Adamts1 Ccnl1 Ube2d3 Ddx5 Tomm70a Nptxr Nr4a3 Chl1 Nucleolin Cic Rorb Fat1 Tsc22d1 Ap2b1 Arhgap21 Nckap1 Ank2
Gars1 Med13 Hspd1 Btbd8 Zfr Pdha1 Ranbp2 Met Mtcl2 Atp1a3 Nrxn1 Agap1 Ptma Akap6 Arid1a Erbb4 Serbp1 Hdac9 Ddx17 Phip Camk4 Cdkl5 Nrep Fnbp1l Morf4l1
Ctnnd2 mt-Nd2 Sbno1 Ireb2 Tbc1d16 Msmo1 Alcam Tob2 Prrc2b Kif5a Nop53 Akap11 Ncor1 Chd2 Mtrnr2l7 St8sia2 Map9 Ssbp2 Eef1a2 Psap mt-Co1 Leng8 Atp2b1 Tafa2 Etnk1
Cask Zbtb11 Nopchap1 Prrc2a Crebbp Rnf14 Adcy1 Hspa5 Ankrd11 Dmxl1 Zfp704 Gucy1a1 Vgf Plxnd1 Kmt2c Grm5 Tcf4 Prepl Gm8797 Ntm Sox4 Ank3 Atp6v1a Gda Sub1
Map7d1 Klhdc10 Cracd Ntrk2 Herc2 Plxna4 Add1 Rbfox2 Sms Syt4 Vcan Smarcc2 Pde4dip Dync1h1 Hectd4 Apc Atp5f1b Ptprf Hnrnpd Pdzd4 Cnksr2 Glg1 Rab3c Cyp51 Slc25a3
Grin1 Pgk1 Efnb2 Xpr1 Kif1a Abi2 Gria2 Hectd1 Adar Eno1 Son Exoc5 Nav3 Snap25 Thra Nr4a1 Cdk11b Nup98 Elavl2 Cbarp Ankrd17 Clstn3 Calm2 Snap91 Dzip3
Ptprd Spock2 Aldoa Cxadr Ppfia2 Zc3h15 Arhgef12 Setx Ybx1 Gfpt1 Arl5b Srsf3 Dhx9 Gprasp1 Rab6b Gapdh Sdc3 Uchl1 Stmn1 Rps3 Ctnnb1 Atf4 Gm12715 Rev3l Tenm2
Cadm2 Ubr3 Wdfy3 Nudt4 Nsd1 Syt1 Mef2c Ptp4a1 Klf4 Kif5b Dnm1 Tmem130 Ubr4 Tsc22d2 Plxna2 Selenot Pbx1 Camkv Anapc5 Pcdh11x Hspa8 Sf3b1 Ywhae Trim2 Serinc1
Clstn1 Hnrnpab Rgs2 C77370 Ppp2r1a Tnrc18 Azin1 Morf4l2 Celf1 Nbea Sbk1 Ina Gls Hsp90aa1 Tenm4 Dusp1 Bpnt2 Cacna2d1 Atp8a1 Ube3a Per1 Atxn7l3b Canx Tubb2b Midn
Synj1 Nap1l5 Gabbr1 Rpsa Scg2 Nktr Satb1 Cyfip2 Junb Ppp3cb Uba1 Gng2 Dennd5b L1cam Usp34 Usp9x Ywhag Tanc2 9330159F19Rik Arid1b Ubald1 Ckb Nwd2 Scn2a Elavl3
Tmeff1 Negr1 Gpr85 Klc1 Atrx Jmy Ppp2ca Ldha Hdgfl3 Ddx3x Armcx3 Cdc42bpa Gpm6a Pebp1 Ap3d1 Eprs1 Hnrnph1 Zbtb18 Gria1 Homer1 Ap2a1 Acaca Hdlbp Atp9a Ankrd12
Klf6 Megf9 Nf1 Dctn1 Atp5if1 Nell2 Myo16 Dpysl5 Pak3 Eef1a1 Birc6 Dnaja1 Mtpn Cmip Rpl41 Cfl1 Ovca2 Creb5 Hk1 mt-Nd6 Map6 Armcx4 Trip12 Kidins220 Olfm1
Fth1 Eif4a1 Pcnx1 Dner Add2 Huwe1 Rpl3 Apc2 Arfgef1 Lonrf2 Ttc3 Sec23a Scoc Egr4 Ralgapa1 Aco2 Prpf8 Ctnna2 Srrm2 Pja2 Tiparp Cep170b Ubqln1 Fat4 Eif3c
Ptbp2 Npas4 Rpl4 Osbpl8 Tob1 Hnrnpa3 mt-Nd5 Kitl Agrn Kif3a Tnks Xpo1 Pcdh19 Plcb1 Trrap Csde1 Nfix Camta1 Hecw1 Necab1 Hsp90ab1 Ccdc88a Arhgap35 Clasp2 Prkacb
Hsp90b1 Tnpo2 Gnb1 Clip2 Srsf5 Fasn Eid1 Trio Caprin1 Tet2 Atp5f1a Zfp638 Ago2 Smg7 Lcorl Braf Trim67 Chka Jund Atp6v0c Slc25a4 Cct5 Myo5a Pafah1b1 Sphkap
Dst Gnas Wdr26 Gnao1 Dock3 Tcaf1 Fubp1 Clk1 Herc1 Dbn1 Nsd2 Kif5c Ice1 Maged1 Gnaq Mapt Myo9a Tulp4 Sparcl1 Ubqln2 Chd3 Acsl3 Erc1 Bsn Pnrc1
Gm28437 Kctd12 Chd5 Arid4b Hivep2 Ccn1 Gm21596 Rab6a Kif3b Cdc42bpb Tnik Strbp Mtss2 Tm9sf3 Stmn2 Cdh13 Robo1 Ddb1 Lingo1 Cltc Pik3r1 Apba2 Aplp1 Dmxl2 Trp53bp1
Pcdh8 Tbc1d9 Cacna1b mt-Atp8 Camk2b Podxl2 Zdbf2 Ptprk App

Down-regulated or lower (880):
1700066M21Rik, Sertad4b, 2410002F23Rik, 2510009E07Rik, Bltp2, Vxn, Stum, 6820431F20Rik, Maip1, Aars1, Abhd17a, Abhd2, AC149090, AC152063, Acap3, Acer3, Actb, Actr1a, Acvr2a, Adap1, Adcyap1r1, Adgrb2, Adgrg1, Adipor1, Ado,
Agap2, Agpat1, Agpat3, AI593442, Ak1, Akap5, Akr1a1, Akt1, Aldh1l2, Aldoa, Aldoc, Alg11, Alkbh5, Amfr, Amn1, Anapc5, Ankrd13c, Ap1m1, Ap2a1, Ap2m1, Ap2s1, Apbb1, Aph1a, Aplp1, Apoe,
Aqp4, Arf5, Arhgap33, Arhgdia, Arhgdig, Arhgef4, Arl2bp, Arl5a, Arl6ip1, Arl8a, Arpc4, Arrb1, Ascl1, Asic1, Asns, Asphd2, Nat8l, Atf6b, Atf7, Atp13a1, Atp13a2, Atp1a2, Atp2b4, Atp5if1, Atp5mc1,
Atp5mg, Atp6ap1, Atp6v0b, Atp6v0c, Atp6v0d1, Atp6v1g1, Atp9a, Atxn1, Atxn1l, Atxn7l3b, Aup1, B3gat1, B4galnt4, B4galt2, B4galt6, Bag6, Bbc3, BC005537, BC037034, Bcl2l1, Bicd1, Bloc1s6, Bpnt2, Bri3bp, Brk1,
Brsk2, Bscl2, Bsg, Btf3l4, Grcc10, Cadm1, Calm3, Caly, Camk1d, Camk2n1, Camk4, Capns1, Cbx3, Cbx5, Ccdc107, Ccn3, Ccnd1, Ccnd2, Ccng1, Ccni, Cd24a, Cd81, Cd99l2, Cdc42, Cdc42se1,
Cdh13, Cdk16, Cdk5r1, Cdk5r2, Cds2, Celf3, Cenpb, Cfl1, Cggbp1, Chac1, Chmp1a, Chpf2, Chpt1, Chrm1, Chst1, Chst2, Chtop, Cic, Ciz1, Ckb, Clcn4, Clic4, Clock, Clptm1, Clptm1l,
Cmtm4, Cnih2, Cnot6, Cnr1, Coa5, Cog1, Cop1, Cops6, Cox5b, Cox6a1, Cox6b1, Cox7a2, Coxfa4, Cpt1c, Crip2, Crot, Csnk2a1, Cspg5, Csrnp2, Csrnp3, Cst3, Ctsb, Ctsd, Ctxn1, Cx3cl1,
Cxxc4, Cybrd1, Cyc1, Zfp267, D430019H16Rik, Dact3, Dalrd3, Dbi, Dbpht2, Dcakd, Ddah1, Ddn, Ddost, Degs1, Dennd5a, Dgkb, Dhcr7, Dipk1b, Dlg4, Dmtn, Dmwd, Dnpep, Dpysl2, Dusp8, Dvl1,
Dynlrb1, Dynlt1b, Dynlt1c, Ednrb, Eef1a1, Eef1a2, Eef2, Efnb3, Ei24, Eif1ax, Eif1b, Eif3d, Eif3f, Eif3k, Eif3l, Eif4a2, Eif5, Emc1, Emc10, Emp2, Enc1, Eno1, Eno2, Enpp2, Epha4,
Epn1, Ergic1, Ergic3, Eri3, Faap100, Fabp5, Fabp7, Fads1, Fads2, Fam13b, Fam171a2, Fam219a, Fam234b, Fam53c, Fastk, Fbxo31, Fbxw11, Fgd4, Fgf13, Fhip1b, Fkbp1a, Fkbp4, Fkbp8, Flrt2, Fth1,
Ftl1, Fundc2, Fxyd6, Gaa, Gabarap, Gabra2, Gabra3, Gapdh, Gars1, Gatad1, Gdap1l1, Gde1, Get1, Git1, Glo1, Glrb, Glrx, Glrx2, Glrx3, Glul, Gm10073, Gm10076, Ftl1-ps1, Gm10175, Gm10182,
Gm10240, Atp6-ps, Gm13370, Gm13722, Gm14391, Gm15459, Nicol1, Gm17131, Gm17132, Ubb-ps, Gm2026, Mtrnr2l7, GM20721, Gm21092, Gm21244, Gm21769, Gm28437, Gm2a, Gm37515, Gm38393, Zbed6, Gm4202, Gm4204, Gm42669, GM42742,
Gm42785, Gm42927, Gm4294, Gm4366, Gm45038, Gm6483, Gm6682, Ncoa4-ps, Gm8797, Gm9625, Gmfb, Gna12, Gna13, Gnai2, Gnb1, Gnb2, Gng12, Gng3, Golga7, Golga7b, Golph3, Golt1b, Gpaa1, Gpc1, Gpm6a,
Gpm6b, Gpr162, Gpr17, Gramd1a, Grik5, Grina, Gsk3a, Gstm1, Gstm5, Gstp1, H1f2, H1f3, H1f5, H2bc12, H2bc27, H2bc8, H2bc18, H3f3a, H3c2, H3c4, H4c11, H4c14, H4c16, H4c3, H4c4,
H4c8, Hes5, Hif1a, H4c17, H4c18, H2ac18, H3c13, H3c15, Hmbox1, Hmgb1, Hnrnpl, Homer2, Hook3, Hpca, Hpcal4, Hrk, Hsbp1, Hsdl2, Hspa13, Hspa8, Hus1, Idh3g, Ids, Igfbp5, Igsf9,
Inka2, Ino80d, Ints5, Iqsec1, Itm2c, Jam2, Jph3, Jph4, Jpt1, Kcna2, Kcnb2, Kcnj10, Kcnj2, Kcnq3, Kcnv1, Kctd4, Kdelr1, Kdelr2, Klf13, Klhl42, Klhl9, Krabd3, Kras, Krit1, Lamp1,
Lamp2, Lamtor1, Laptm4a, Large1, Lars2, Lbh, Lhfpl2, Lhfpl3, Lingo1, Lix1, Lmo4, Aatk, Lpcat1, Lpcat3, Lratd2, Lrfn1, Lrfn2, Lrfn4, Lrrc41, Lrrc4b, Lrrc58, Lrrc8a, Lsm12, Lurap1, Luzp2,
Ly6h, Lypd1, Maged1, Mal2, Manea, Map3k1, Map3k10, Map3k12, Mapk3, Mapk8ip1, Marcks, Marcksl1, Mars1, Mars2, Mast1, Maz, Mblac2, Mcoln1, Mdh2, Med23, Mef2c, Metrn, Mettl9, Mfge8, Mgat5b,
Mgst3, Mief1, Mif, Mindy3, Mlc1, Mlf2, Mllt11, Mmd, Mmd2, Mmp24, Mob1a, Mob1b, Mpped1, Mpv17l, Mrfap1, Msi2, mt-Atp6, mt-Atp8, mt-Co2, mt-Co3, mt-Nd1, mt-Nd3, mt-Nd4, mt-Nd4l, mt-Nd6,
Mtch1, Mterf3, Mtpn, Mxd4, Myadm, Mycl, Mycn, Nacad, Naxe, Ncald, Ncaph2, Ncdn, Ncln, Ncs1, Ndrg2, Ndrg4, Ndufa11, Ndufb5, Ndufb8, Nectin1, Neto2, Neurl1b, Nfia, Nkain1, Nlgn3,
Nlk, Nmnat2, Nnat, Nova1, Npdc1, Npr3, Nptn, Nrep, Nsdhl, Nsg2, Nsmf, Nucks1, Numbl, Nus1, Ogt, Olfm1, Olig1, Olig2, Opcml, Otub1, Pacs2, Pakap, Pank2, Pank3, Paqr7,
Paqr8, Parp6, Pbx1, Pcbp2, Pcbp4, Pcnp, Pcsk1n, Pdgfra, Pea15a, Pex19, Pfn2, Pgap4, Pgrmc1, Phc2, Phgdh, Pi4kb, Pigm, Gpi1, Pigt, Pkd1, Pkia, Pkm, Pla2g7, Pld3, Plpp3,
Plppr2, Plppr3, Podxl2, Poldip3, Ppia, Ppm1h, Ppp1cb, Ppp1r14b, Ppp1r3c, Ppp1r9b, Ppp2r1a, Ppp2r5a, Ppp2r5b, Ppp3ca, Ppp3cb, Ppp6r1, Prdx1, Prelid1, Prkaca, Prkar1b, Psat1, Psd, Psmd3, Psmd8, Psme3,
Ptbp3, Ptdss2, Ptms, Ptov1, Ptp4a2, Ptprz1, Purb, Qki, R3hdm4, Rab11b, Rab1b, Rab30, Rab31, Rab3a, Rab3b, Rab5b, Rab8b, Rac1, Rac3, Rack1, Raf1, Ralgds, Ralgps2, Rap1gap2, Rap2b,
Rasl10b, Rbms3, Reep3, Reep5, Rer1, Retreg2, Rfk, Rflnb, Rfx3, Rgs17, Rhoa, Rhoq, Rnf11, Zfp26, Rnf144a, Rnf145, Rnf157, Rnf169, Rnf187, Rnf5, Rnpepl1, Rpl10-ps1, Rpl10a, Rpl12, Rpl18a,
Rpl23, Rpl26, Rpl32, Rpl37a, Rpl39, Rpl6, Rplp0, Rplp1, Rplp2, Rps10, Rps13, Rps14, Rps15a, Rps16, Rps17, Rps2, Rps2-ps10, Rps20, Rps21, Rps23, Rps25, Rps26, Rps27a, Rps28, Rps29,
Rps3a2, Rps5, Rps6ka2, Rpsa, Rpsa-ps10, Rragd, Rtl1, Rtn1, Rtn2, Rtn3, Rundc3a, S100pbp, S1pr1, Sall2, Sbk1, Scamp5, Scd1, Scd2, Schip1, Scn3b, Sdc3, Selenop, Selenot, Serf2, Serinc1,
Serpine2, Sertad4, Sertm1, Sesn2, Set, Setd7, Sfxn5, Sgta, Sh3bgrl, Sh3bgrl3, Sh3bp1, Siah1a, Sirpa, Skp1, Slc16a2, Slc16a7, Slc17a6, Slc1a2, Slc1a3, Slc22a17, Slc25a39, Slc25a44, Slc25a5, Slc2a6, Slc30a1,
Slc35a5, Slc35e3, Slc38a3, Slc39a1, Slc3a2, Slc41a2, Slc48a1, Slc4a3, Slc6a1, Slc6a11, Slc7a11, Slc7a5, Slco1c1, Smim10l1, Smim13, Smpd1, Snap47, Snhg11, Snn, Snrnp70, Snx10, Soat1, Socs2, Sod2, Sox12,
Sox8, Sp1, Sparcl1, Spcs1, Spin1, Sppl3, Spred1, Spry4, Sqstm1, Srebf1, Srsf1, Ssr3, St8sia1, Stard3nl, Stk35, Stmn2, Stmn3, Strip1, Strn4, Stxbp6, Sumo2, Surf4, Sv2b, Syn2, Synpr,
Syp, Tbl1xr1, Tcea1, Tcf25, Tecr, Tesk1, Tet1, Tex261, Tfdp1, Thra, Thy1, Tia1, Tial1, Tkt, Tle5, Tm7sf2, Tm9sf3, Tma7, Tmbim6, Tmcc2, Tmed2, Tmed7, Tmem106b, Tmem127, Tmem130,
Tmem132a, Tmem145, Tmem151a, Tmem151b, Tmem164, Tmem167, Tmem170b, Tmem179, Tmem181a, Tmem181b-ps, Tmem229a, Tmem229b, Tmem35a, Tmem59, Tmem63b, Tmem64, Tmem72, Tnfrsf19, Tnfrsf21, Tnrc6b, Tonsl, Tpi1, Tpt1, Traf4, Trafd1,
Tram1, Trappc2, Trib2, Tril, Trim28, Trp53inp1, Tspan13, Tspan2, Tspan5, Tspan7, Tspyl5, Ttc9b, Ttyh1, Ttyh3, Tuba1a, Tuba1b, Tuba1c, Tubb5, Tubb3, Txn1, Txnip, Uba52, Ube2d3, Ube2e3, Ube2g1,
Ube2h, Ube2m, Ubfd1, Ubl3, Ubn2, Ubxn7, Uchl1, Ugcg, Uhmk1, Uqcrq, Usp20, Utp14b, Vamp2, Vcam1, Vhl, Vkorc1l1, Vma21, Vps9d1, Wasf3, Wipi2, Wsb2, Xab2, Xylt1, Yod1, Ywhaz,
Zbtb20, Zbtb44, Zbtb6, Zcchc24, Zdhhc21, Zdhhc8, Zer1, Zfp169, Zfp24, Zfp266, Zfp280b, Zfp324, Zfp358, Zfp386, Zfp397, Zfp488, Zfp672, Zfp706, Zfp709, Zfp719, Zfp770, Zfp799, Zfp871, Zfp91, CYHR1,
Zkscan1, Zmat3, Zmiz2, Zfp319, Znrf2

Gene list: KCl Embryonic cortex 50 mM 1 hr GSE61024
Study: GSE61024
